Organism: Mus musculus
Source: Enrichr library TF Perturbations Followed by Expression
Set type: genes differentially expressed after knockdown, knockout, mutation or overexpression of the named gene
Resource: http://www.ncbi.nlm.nih.gov/geo/

Up-regulated or higher (224):
Psme4, Pcna, Irx3, Rpl5, Mtch1, Rpl35a, Gpc3, Rps4x, Ndufv3, Epyc, Malat1, Zfp36l1, Pam, Ccdc88a, Cald1, Rpl13a, Crip1, Ctnna1, Rpl22l1, H3f3a, H3f3b, Nedd4, Rps20, Rps11, Khdrbs1,
Psmb6, Rpl10a, Fos, Nrep, Paip2, Smu1, Morf4l2, Rpl10, Cct2, Capn6, Tmem242, Hnrnpu, Mab21l2, Tpm4, Eef1g, Spg21, Tra2b, Frmd6, Rps26, Postn, Tenm3, Vim, Ppp2ca, Mbnl1, Trim28,
Msantd4, Tmsb4x, Selenow, Vcl, Rai14, Klhl9, Snrpn, Dhx30, Hnrnph1, Hnrnpa2b1, Ccnl1, Egr1, Arl5a, Igf2, Anapc5, Rps23, Efnb2, Fscn1, Rpl13, Elp1, Npc2, Srsf7, Ndufa7, Stmn2, Ddx3x,
Col1a2, Rps28, Rpl23, Ubc, Smarca1, Trps1, Nnt, Kctd12, Llgl1, Polr2b, Hsp90ab1, Caml, Ppia, Rab18, Snrpe, Nsdhl, Cox4i1, Rps3, Bmp4, Dcn, Marchf7, Nr2f1, Gas5, Prpf8, Acat2,
Rspo2, Flna, Vdac3, Rcn1, Laptm4b, Sox11, Fgfr2, Rps2, Rpl7a, Rps14, Ptn, Col5a2, Smarcc1, Tcf25, Mdk, Prdx5, Rpl15, Rpl39, Oga, S100a11, Tuba1b, Eif3h, Slc38a2, Ero1a, Lix1,
Srsf5, Rab9, Vdac1, Stx12, Dact1, Tcp1, Ndufs5, Hmgcs1, Laptm4a, Vps4b, Marcks, Dmac1, H2ax, Cenpq, Ppib, Krt14, Rpl14, Sulf2, Usp34, Twist1, Phldb2, Myl6, Atp5f1b, Lum, Col3a1,
Vamp3, Arhgdib, Ubr5, Dnajc7, H2az2, Rpl36a, Ccnl2, Nono, Psmb7, Ndufa13, Map4k3, Macroh2a1, Rpl12, Mdh1, Rsrp1, Park7, Idh1, Actg1, Chchd2, Kcnk2, Eif3k, Ik, Igfbp5, Csnk1e, Eef1a1,
Cdc5l, Hdac3, Rpl4, Srsf6, Meis2, Lgals1, Tmsb10, Stmn1, Zfand5, Wdr6, Fau, Pdap1, Cdk2ap1, Ddah2, Eif4h, Capn7, Cdh11, Tcf12, Irs1, Clk1, Nup88, Ptprd, Tnc, Srp68, Bex2,
Peg3, Cct8, Grb10, Pdcd4, Rpl37a, Ndufv1, Cstb, Eif4a2, Nckap1, Sf3b1, Clptm1l, Bex1, Clptm1, Rpl7, Ctnnb1, Actb, Ddx3y, Rps15, Tuba1a, Fus, Kxd1, Wsb1, Rab5a, Cmpk1

Down-regulated or lower (298):
Abracl Actr2 Ahcy Akr1a1 Alyref Anp32b Anxa2 Anxa5 Apcdd1 Arf1 Arl3 Arl6ip1 Atp1b3 Atp5f1c Atp5f1e Atp5mc3 Atp5mf Atp5mk Atp5pd Atp5pf Atp5po Aurkaip1 Basp1 Bccip Birc5
Bsg Btf3 Btg1 Bub1b Bud31 C12ORF10 Calm2 Calr Ccna2 Ccnd1 Cct5 Cct6a Cd24a Cd81 Cdc42ep4 Cdk1 Cdk2 Cenpa Cetn3 Cfl1 Ciao2a Cks2 Clns1a Cltc Cnbp
Cnih1 Col26a1 Copa Cox5a Cox5b Cox6a1 Cox6b1 Cox7a2 Coxfa4 Cpe Crabp1 Crabp2 Ctbp1 Ctps1 Cxcl14 Cyc1 Cyrib Ddit4 Ddx39b Dek Dhx15 Dhx9 Dstn Dusp6 Dynll1
Echs1 Eef1b2 Eef2 Efemp1 Egfl6 Ei24 Eif2s2 Eif3b Eif3f Eif4a3 Eif4e Eif4g2 Eif5a Elof1 Emg1 Ezh2 Fabp5 Fstl1 Gapdh Gas1 Ghitm Gjc1 Glyr1 Gng5 Gpx1
Gpx4 Hdac1 Hells Higd2a Hmga2 Hmgb1 Hmgb2 Hnrnpa1 Hnrnpa3 Hnrnpc Hnrnpd Hnrnpk Hnrnpm Hp1bp3 Hsp90b1 Hspa5 Hspa8 Hspd1 Hspe1 Dap Id1 Ifitm2 Igfbp2 Igfbp3 Igfbp4
Impdh2 Itm2a Kif22 Kpna2 Lamtor1 Ldha Lrrn1 Lsm3 Maged2 Marcksl1 Matr3 Mccc1 Mesd Mettl9 Micos10 Mif Mob4 Morf4l1 Mrpl16 Mrpl4 Myl12a Myl9 Naa38 Nap1l1 Ndufa3
Ndufb4 Ndufb5 Ndufb8 Ndufc2 Ndufs3 Ndufs7 Ndufv2 Nedd8 Nhp2 Nme1 Nme2 Nnat NR1I4 Nt5dc2 Nts Nudt21 Nuf2 Oaz1 Id3 Osr1 P4hb Pabpc1 Paip1 Pbdc1 Pbk
Pdcd5 Pdia6 Pebp1 Penk Pet100 Pfdn1 Pgrmc1 Phb2 Phgdh Phpt1 Picalm Pisd Pkm Plpp3 Plrg1 Pls3 Polr1d Polr2k Polr2l Ppa1 Ppid Ppp1ca Ppp1cc Ppp4c Prdm1
Prdx1 Prdx2 Prmt1 Cap1 Psma3 Psmb3 Psmb5 Psmc4 Psmc5 Psmd2 Ptges3 Pmp22 Rab11b Rab1b Rab8a Rack1 Ran Ranbp1 Rbmxl1 Rdm1 Rheb Rhob Rnf145 Rnf26 Rpl11
Rpl19 Rpl21 Rpl22 Rpl23a Rpl26 Rpl27 Rpl28 Rpl3 Rpl35 Rpl36 Rpl36al Rpl38 Rpl41 Rpl6 Rpl8 Rplp1 Rps12 Rps15a Rps21 Rps24 Rps27a Rps27l Rps5 Rps7 Rps9
Rpsa Scand1 Sdc1 Sdhb Sec61g Serpinh1 Sh3bgrl Shcbp1 Slc25a3 Slc25a5 Snrpa1 Snrpb Snrpd2 Snu13 Snx17 Sostdc1 Sox18 Srm Srp14 Srsf9 Ssrp1 Sumo2 Tbca Tbcb Tceal9
Tk1 Tkt Tma7 Tmbim6 Tmem165 Tnfaip6 Tpi1 Trim59 Tsc22d1 Twist2 Uba2 Ube2c Ube2e1 Ube2g1 Uqcrb Uqcrc1 Vcp Wif1 Wnt5a Xpnpep1 Ybx1 Ywhah Zranb2

Gene list: TRPS1 MUTATION MOUSE GSE33766 CREEDSID GENE 621
Study: GSE33766
